# Esmolol-27 mg/kg in Saline-Rat-Heart-3d

Organism: Rattus norvegicus
Source: Enrichr library DrugMatrix
Set type: genes differentially expressed in rat or human cells and tissues after a compound
Resource: https://ntp.niehs.nih.gov/drugmatrix/

Up-regulated or higher (330):
Abcc1, Acadl, Acads, Acadvl, Acsl1, Acta1, Acta2, Actn2, Adam10, Adora3, Adprhl1, Aifm1, Akap1, Akr1a1, Akr1b1, Akt1, Akt2, Alas1, Aldh3a2, Alpk3, Amhr2, Anapc5, Anpep, Anxa2, Ap2m1,
Arf5, Arid2, Arl8b, Asxl1, Atp2b1, Atp5f1d, Atp5mc1, Atp5mc2, Atp5pb, Azi2, Babam2, Bpnt1, Brd2, Bsg, Btbd1, Btg2, C10h17orf58, C19h1orf198, C1qbp, Calm3, Camta2, Canx, Casq1, Casq2, Cavin3,
Ccdc141, Ccdc47, Ccl6, Cd63, Cd74, Cdc5l, Cdh13, Cdkn1a, Chchd3, Chd4, Chsy1, Clic4, Coa5, Col2a1, Copb2, Cops9, Cox14, Cox5a, Cpd, Cpeb4, Cryab, Cs, Csrp3, Cstb, Ctnnal1,
Ctsd, Cxxc5, Cycs, Dab2ip, Dapk1, Dcn, Ddc, Decr1, Dennd5a, Dlat, Dnpep, Dsp, Dusp2, Dusp7, Dync1li2, Eci3, Egln1, Egr1, Ehd4, Eif2b4, Eln, Fbh1, Fblim1, Fbxw5, Fgf9,
Fh, Fkbp1a, Folr1, Fos, Fxr2, Gadd45a, Gclm, Gda, Git1, Gja1, Gmpr, Golga4, Got2, Gpr21, Grpel1, Gsta2, Gstp1, Hacd1, Hadhb, Hand1, Hcfc1r1, Herpud1, Hfe, Higd2a, Hipk1,
Hmga2, Hnrnpm, Hprt1, Hrc, Hspa5, Hspb3, Hspb7, Hspb8, Htra3, Id3, Idh3g, Ier2, Igfbp5, Immt, Inhbe, Inpp5a, Itgb1bp2, Junb, Kat2b, Katnbl1, Kcna2, Kcnj8, Kcnk3, Khk, Kmt2b,
Lamb2, Lamtor1, Lamtor2, Laptm4b, Ldha, Ldhal1, Ldhb, Lhfpl6, LOC100125365, LOC120101643, Lrp1, Lrpprc, Ltbp4, Lynx1, Lypla2, Macrod1, Mapk6, Marchf6, Mdh1, Mdh2, Med20, Mfge8, Mfn2, Mgat1, Mpnd,
Mrfap1, Mrpl16, Mrpl17, Mrpl32, Mrps12, Mrps18b, Mrps30, Mrps5, Mrps9, Mtx2, Mxd4, Myadm, Mybpc3, Myh9, Myl3, Myof, Ncln, Ndrg4, Ndufa10l1, Ndufa5, Ndufb10, Ndufb11, Ndufs7, Nedd4, Nek9,
Neurl2, Nexn, Nfe2l1, Nfib, Nipsnap1, Nisch, Nnt, Npm1, Nptxr, Npy, Nsmaf, Obscn, Oxa1l, P4hb, Pcsk6, Pdk1, Pdk2, Pdlim4, Pdp1, Pebp1, Perp, Pfkm, Pgam1, Pgap4, Pgk1,
Phospho1, Pla2g5, Pld2, Plec, Pnpla2, Poglut3, Ppif, Ppm1a, Ppp2r1b, Ppp2r5c, Ppp4r3a, Prdx1, Prkar1a, Prpf6, Psma1, Psma4, Psmd4, Psme2, Pttg1ip, Pxmp4, Rasl10b, Rbpms, Rcan2, Rexo4, Rnasek,
Rnf10, Rnpep, Rpl10, Rps11, Rps20, Rrad, Rraga, Rrp7a, RT1-Da, Rtl8a, Rtn2, Rxrg, Scn1b, Scn4a, Scn7a, Scoc, Scp2, Sec31a, Septin4, Serpinh1, Serpini2, Sirt5, Slain2, Slc16a1, Slc25a3,
Slc25a4, Slc2a4, Slc4a3, Sod2, Sox18, Sparc, Spink8, Spop, Sptbn1, Srsf11, Ssr2, Stk38, Strn4, Sub1, Suclg1, Synj2, Tagln2, Tarbp2, Tatdn2, Tcp1, Tfrc, Timm23, Timm44, Tle5, Tmcc2,
Tmem65, Tnfsf12, Tnni3, Tnni3k, Tns1, Tpm4, Tpt1, Trim72, Trir, Trpc4ap, Tsc2, Tsc22d4, Tsen34, Tspan12, Ttn, Tuba1b, Ube2b, Ube2g2, Ubqln4, Ucp2, Uqcrc2, Vps51, Vwf, Wbp2, Wsb2,
Ywhah, Zeb1, Zfp36, Zfp36l1, Zfp91

Down-regulated or lower (270):
Aasdhppt, Abra, Acat1, Actr10, Adam15, Ak3, Akap17a, Amfr, Anapc11, Apoo, Araf, Arl6ip5, Atf3, Atg12, Atp1b1, Atp5f1a, Atp5f1c, Atp5mc3, Atp5mf, Atp5po, Atp6v0b, Bach1, Bag1, Bag3, Bmi1,
Btf3, Bud31, Bzw1, Bzw2, C17h6orf62-ps1, C18h18orf32, C1qb, Ca14, Cavin1, Ccnd2, Ccng1, Cdc50a, Chmp5, Chst10, Churc1, Ciao2b, Cisd1, Ckm, Clpx, Clta, Col6a1, Cops2, Cops4, Coq9, Cox17,
Cox18, Cox6a2, Cox7b, Cox8b, Cpt1b, Crat, Csde1, Cul3, Dars1, Ddx24, Ddx6, Depp1, Derl1, Dhrs11, Dlc1, Dmac1, Dnajc15, Echdc2, Echs1, Eef1b2, Eef1g, Eef2, Ehd2, Eif2s1, Eif2s2,
Eif3h, Eif4e, Emc2, Etfb, Fabp4, Fam89b, Fez2, Fhl1, Fitm1, Fmc1, Fyttd1, Gabarap, Gbe1, Glod5, Glul, Gnao1, Gpc1, Gpihbp1, Gtf2h5, Guk1, H1f0, Hadh, Hbs1l, Hdip1, Hibadh,
Hk1, Hmgb1, Hsbp1, Hspb6, Hspe1, Ibsp, Icam2, Ifrd1, Irak1, Kdelr1, Klf9, Krcc1, Ldaf1, Ldb3, Lmod2, LOC690109, Ltap1, Lzts2, Macroh2a1, Mavs, Mcrip2, Mlip, Mpp1, Mrpl27, Mrpl28,
Mrpl4, Mrpl41, Mrps16, Mrps24, Mrps28, Mrps35, Msl3, Myadml2, Mylk3, Napa, Ndufa3, Ndufaf8, Ndufb2, Ndufb5, Ndufb7, Ndufb8, Ndufs2, Ndufv2, Nek7, Nid2, Nme2, Nomo1, Npc2, Nptn, Ntmt1,
Nudt3, Nudt4, Otud4, Pacc1, Park7, Pccb, Pdcd6ip, Pde4dip, Pdk4, Pdlim1, Pdlim3, Pfdn1, Pfdn5, Pgap6, Phb2, Phldb1, Pitrm1, Pkig, Pklr, Plaa, Plpp3, Pmvk, Polr2c, Popdc2, Ppp1r3c,
Psenen, Psmc1, Psmd2, Psme1, Ptgr2, Ptp4a3, Ptpn11, Pts, Puf60, Qki, Rab5a, Rab5if, Ran, Rangrf, Rbbp7, Rbis, RGD1561181, Rgs5, Rheb, Rhoa, Rnase4, Rnaset2, Rnf130, Rpl10a, Rpl12,
Rpl23, Rpl29, Rpl32, Rpl39, Rpl6, Rps15, Rps17, Rps19, Rps3a, Rps6, Rps8, Rras2, S100a13, S100a16, Sar1b, Scnm1, Sdhb, Sdhd, Selenof, Selenoh, Sert1, Sh3bgr, Slc25a33, Slc38a2, Sln,
Smad5, Son, Sorbs1, Sorbs2, Sparcl1, St3gal5, St3gal6, Stard7, Sumo3, Swi5, Sypl1, Tacr1, Tbca, Tceal8, Tcf4, Tcp11l2, Tfb2m, Timm10, Tm9sf2, Tmem14c, Tmem256, Tmem38a, Tmod3, Tor1aip1, Tpd52l1,
Tpm1, Tpm2, Tspan3, Txn1, Txnip, Ube2j2, Ube2z, Ugp2, Uqcc2, Uqcrh, Urod, Use1, Usp47, Vdac2, Vim, Wtap, Ybx1, Zc3h15-ps3, Zfand6, Zfp638
